Gene list: Kras Hdac5 Eccaper Pdac GSE149126 1
Species: Mus musculus
Database: Enrichr library RNAseq Automatic GEO Signatures Mouse
Study: GSE149126
Set type: genes differentially expressed between conditions of a GEO RNA-seq study

Up-regulated or higher (250):
6430548M08Rik, Abca1, Abcg1, Abhd8, Ablim3, Ada, Adamts14, Adamts4, Adamts1, Adamts7, Adamtsl3, Adamtsl4, Adcy7, Adgrl1, Aebp1, Aif1l, Ak1, Akap6, Amot, Ankrd55, Ap1s2, Apol9a, Arhgap22, Arhgap23, Arhgap32,
Artn, Atp1a3, B3gnt7, BC067074, Boc, Brsk1, C1qtnf1, C1qtnf6, CAAA01147332.1, Cald1, Camkk2, Casp1, Casp12, Cavin4, Ccl7, Ccn4, Cdc42ep3, Cdh15, Cdh24, Cercam, Chst11, Cited2, Cnn3, Cntnap4, Col12a1,
Col16a1, Col1a1, Col1a2, Col3a1, Col5a2, Col8a1, Copz2, Cpq, Crip2, Cryaa, Cryba4, Csf1, Cxcl10, Dchs2, Dclk2, Dcn, Ddr2, Dennd2a, Dgkh, Dip2b, Dlx3, Dnmt3l, Dram1, Dzip3, Eif5a2,
Elovl4, Emilin1, Hlf, Epha7, Fabp5, Fam13c, Fam237b, Fbn1, Fermt2, Fgfr1, Fosl2, Foxc1, Foxo3, Frmd6, Fscn1, Fst, Gab1, Gata2, Gbp10, Gbp2, Gbp3, Gdf5, Gdnf, Gli2, Glipr2,
Gm27021, Gm42627, Gm43302, Gm9913, Gpr62, Gpx8, Gypc, H2af-ps2, Hdac5, Hivep3, Hmgn3, Hmx2, Hmx3, Ier5l, Ifitm3, Il15ra, Il17rd, Il2rg, Il6st, Ilk, Ipo13, Irf1, Irs1, Isg15, Itgb8,
Jade1, Jcad, Jund, Kank2, Kirrel1, Klf8, Lclat1, LHFP, Loxl1, Lpar1, Lrp12, Lrp4, Lsp1, Ly75, Lypd6b, Maf, Map1a, Map2, Matcap2, Mcf2l, Mcub, Med12l, Mertk, Hgf, Metrnl,
Mier1, Mpdz, Mras, Mtss2, Mxra8, Nes, Nfix, Notch2, Npr1, Nrp2, Ntn1, Nuak1, Nxpe4, Otulinl, Pcbp4, Pcdh19, Pcolce, Pdgfa, Pdgfc, Pds5b, Phospho1, Piezo1, Pik3r3, Pitpnm2, Piwil4,
Pkdcc, Pknox2, Plagl1, Plekho1, Plk2, Plod2, Podnl1, Popdc3, Ppic, Ppp2r3a, Prr7, Prss23, Prtg, Prune2, Psmb8, Rab39b, Rapgefl1, Rbm20, Rbms3, Rcan2, Rcn3, Rex1bd, Rftn2, Rgma, Rrad,
Runx1t1, S1pr2, Scn1b, Scx, Sla, Serpinh1, Setd7, Sh3gl3, Shank3, Six4, Slc39a13, Slc39a6, Slc41a2, Slco1a5, Snai1, Sorcs2, Sp140, Sparc, Ssbp2, Ssbp3, Stac2, Stard13, Sybu, Synpo, Tacc1,
Tap1, Tapbp, Tenm3, Tg, Tgfbr3, Thsd7a, Timp1, Tmcc2, Tmeff2, Tnrc18, Tns2, Tpst2, Trim59, Trio, Tspoap1, Ttc39c, Tyro3, Ubtd1, Ust, Wnt10b, Wnt6, Wnt9a, Xaf1, Zfp142, Zhx3

Down-regulated or lower (250):
MARC2, Cdh17, Mst1r, Grb7, Pilrb2, Cys1, Muc1, Gzme, St6gal1, Nlrc4, Rdh10, Hkdc1, Golm1, Casp3, Apoc2, Pklr, Cmas, Hnf1a, Nostrin, Pcsk9, Exoc6, Mpzl2, Anxa10, Myo5b, Atp6-ps,
Ccdc68, Spata20, Anxa4, Capn5, Mlph, Krt39, Lad1, Bcar3, Cystm1, Coro2a, Dhx32, Camk1g, Plpp6, Cpvl, Ano9, Myzap, Tnnt2, Sema4a, Sh3tc1, Mcu, Gprc5a, Kras, Spry2, Foxa2, Pls1,
Ctnnb1, Ggta1, Sult1c2, Map3k5, Clu, Akr1c13, Pik3c2g, Scel, Anxa5, Erln, Rab3d, Cacnb3, Ripk3, Pitpnc1, Scara3, Il22ra1, Stard10, Nol4l, Tmem205, Itga1, Ano1, Ros1, Atp6v0a1, Litaf, Pex7,
Krt20, Crb3, Cyp21a1, Adgrg1, Unc13d, Hlcs, Nt5e, Prr15l, 9930111J21Rik2, Dscaml1, Golt1a, Myrf, Abtb3, Aqp8, Me1, Clic5, Nt5c3, Card14, Bcl2l15, Osgin1, Aldh3b1, Lgals3bp, Pard6b, Selenbp1, Tnfrsf21,
Ctsh, Col4a1, Cd24a, Frmd4b, Entrep1, Vill, Inava, Ifnlr1, Tle4, Fnd3c2, Nr0b2, Adora2a, Chn2, Cyp2s1, Arhgap45, Sult1d1, Tnfaip2, AA986860, Unc13b, Pgap1, Palmd, Tm7sf2, Parm1, Myo5c, Tshz2,
Ugt2b34, Anxa13, Fer1l6, Abcc5, Spint2, Misp, Tspan8, Fzd5, Ripk4, Smpd3, Sox13, Rps6ka1, Sult2b1, Tm4sf4, Elovl7, Inpp5j, Dnajc22, Slc7a7, Prxl2a, Naip1, Tmem151a, Pilrb1, Vnn1, Ca2, Pilra,
Prss35, Plac8, Dhh, Krt12, Hpcal1, Arhgef16, Fbp2, Gm19680, Vsig1, Cdhr2, Lamc2, Gm7694, Igsf5, Pax2, Col4a2, Fdft1, Proser2, Itgb6, Rasef, Vil1, Pcsk6, Wfdc2, Rph3al, Hgfac, Tgfa,
Nup210, Xkr9, Baiap2l1, Tns4, Bcl2l1, Smagp, Mab21l3, Asap2, Mgat5, Rnf128, Adap1, Lyn, Msmo1, Cdh1, Stom, Fahd2a, Naip2, Nbeal2, Hnf4a, Ugdh, Cidec, Rhpn2, Rab27b, Fam110c, Krt19,
Cdc42ep5, Akr1c19, Fgf1, Ephx2, Lratd1, Cldn2, Rassf6, Fermt1, Paqr5, Gpd1, Tinag, Dennd1c, Lamb3, Slc67a1, Esrp2, Thsd4, Gcnt3, Cobl, Psd3, Paox, Plekha6, Gimd1, Mblac2, R3hdml, Ralgapa2,
Gsdmd, Samd5, Rbm47, Tmt1b, Lsr, Itga2, Tmt1a, Akr1c12, Sel1l3, Abhd12, Gm379, Ldhd, 9130008F23Rik, Ifi27l2b, Kcnn3, Ndrg2, Nr3c2, Afm, Hk2, Ugt1a7c, Proc, Anks4b, Krt23, Kif5c, Selenop
